# RV16_0Hour-B2B_None_GSE28904

Organism: Homo sapiens
Source: Harmonizome dataset GEO Signatures of Differentially Expressed Genes for Viral Infections
Set type: virus perturbation
Association: gene-virus associations by differential expression of gene following viral infection
Measurement: gene expression by microarray

Increased expression (300):
CSAD, SLC27A2, PDGFRL, MS4A4A, LRPPRC, VPS41, KHDC4, LRPAP1, SRBD1, RFXANK, ZDHHC3, UBE3C, CDK5RAP1, ZNF622, BFAR, ZBTB48, CNBP, ZNF227, GALC, RP2, SLC37A4, TCERG1, OGA, CENPM, TTLL5,
SPATS2L, RPL8, SPTB, ARIH2, BNIP2, WDFY2, HOXA2, PNMA2, PDCD6, CEP85L, ZNF787, HSPH1, MKRN2, TALDO1, MOB3C, TMEM52B, TMEM101, CASP1, CLP1, EIF2D, UPK1A, SLC8A1, TRIP13, KCNQ1, INPP4B,
ANO10, SLC37A1, CHLSN, BBS4, FOXD4, SLC61A1, GPATCH1, XPO7, PSMD4, XRCC5, LIME1, ALKBH2, ZNF285, MTCP1, ADIPOR1, SNORD36C, FTSJ3, CLYBL, MPHOSPH8, TRIML2, MAEA, FBXW2, BCAN, MON2, TOMM40L,
METTL3, SEC24A, GREB1, TSSC4, CFLAR, UBE2Q2, RIPK3, SS18, FOLH1, PELO, RPL29P2, TACC1, RAP2A, FNBP4, DCUN1D4, PNISR, UBXN8, MTPN, NASP, ZNF263, DGKD, MKRN1, ABCA3, LRRC57, LANCL2,
PLBD1, SMYD2, HSPA5, HDAC2, ZNF649, BCL7A, ERRFI1, GATAD1, EIF3D, DVL3, EIF4B, CLDN1, INTS9, JAK1, TMX4, SLX4, GMCL1, ZFP64, SLC25A4, BTC, TST, UFD1, ETV6, KATNA1, PELI1,
EIF3I, TDRD3, IDI1, NUMB, COPS6, TMED7, PNPO, ARGLU1, RAD50, DENND2A, SLC35F2, CALM1, ALKBH8, SCO2, SPRTN, HSF2BP, LIMA1, ZNF500, RAP1GAP2, TRAPPC6B, FOCAD, LAMTOR1, RANBP1, DDX24, HCP5,
CERK, EDN1, CYP11A1, CDS1, FOXH1, STX16, STX3, RAB31, BAZ2B, LIN9, BRCA2, ZNF688, STRAP, CDK5RAP3, PLEKHH1, PAX7, TBC1D7, RBM28, CSPP1, FAF2, RRAS2, LARP7, PRRG4, OAZ1, PDIA6,
EHBP1, HABP4, RBMX2, MTAP, HERC5, PIH1D1, FSTL1, SNRK, GBP2, ZNF280B, SLK, PHACTR2, TSPO, NCDN, MSRB2, ANGEL2, PTGES3L-AARSD1, CCDC12, SYTL4, GPRC5C, GGCT, PHIP, SMARCE1, GYG1, MYO6,
MPP1, WHR1, BPHL, HMGB1, APMAP, SERTAD3, STAU2, ZFAND2B, HPCAL1, LAMTOR2, H2AC25, FAM163A, TPD52L1, DUOX1, POFUT1, ZNF260, IMPDH2, DDX28, KLC2, ARIH1, CCDC125, ECHDC2, TARS1, MTMR11, TFG,
PRPF3, NFYA, YTHDF3, BRPF3, DUSP22, BNIP3, GAD1, LYSMD2, SLC2A3, CMPK1, MPDZ, CYRIB, ABCG4, C1QTNF1, DKC1, PPIE, BST2, ZFX, PRR16, PRDX5, NEK1, RYK, GADD45GIP1, CD52, SH3GLB1,
ARL6IP1, GFOD1, RBM4, MRPL14, ZNF593, UBA2, PAFAH1B1, EFR3A, PKD1L2, EML4, ARMCX5, PDIK1L, RALA, RNASET2, PEX19, ZNF830, WRAP53, RNPEP, POLR1E, SIGIRR, ODF2L, NTAN1, HEATR5B, SACS, RHEB,
MRPS9, BRI3BP, GADD45A, FBXO5, LAGE3, GBX2, USP34, GM2A, PFDN1, NONO, SPINT2, GSTP1, SNX3, EIPR1, THOC7, USP48, PCGF6, IL33R, SFSWAP, MSL3, SPRR1B, TCF7, ADPGK, ERICH1, SLC22A6

Decreased expression (300):
SAE1, KTN1, DAGLB, KIF2A, OR14A16, PALMD, RNASE6, OR2H1, QRFPR, AIG1, RAP1A, DPP10, POLR2D, ANKRD50, LRRC42, BACH2, PGM5, FUT8, ITGA6, KIF6, SHF, NRXN2, PROK2, OR10P1, GZMB,
PPP1R27, ROS1, SELP, PI4KA, EIF3J, TOP6BL, SNX25, PRPF4, NSD3, DEFB119, ATF4, DYM, RAB22A, ABTB3, STIP1, SH2D4A, PITX2, CARS2, NMRAL1, GLB1, GON4L, FUCA1, SMAP1, GPR149, NOA1,
NUCLEOLIN, PFKM, TFCP2, CBLL1, OR7D2, PRMT2, SPATA20, ZNF134, CARHSP1, LRWD1, PREPL, MCCC1, ECHS1, KCTD6, MCM10, CRLF3, HDGFL2, FAHD1, MAPK9, JTB, TRIM21, NOD1, SOWAHB, NT5M, VIPR2,
MC2R, ASPRV1, CALML3, SLC36A3, APOBEC3H, RHBDL1, CATSPERE, TAS2R31, CDT1, FOXK1, ARHGEF35, ANKRD26, TOMM70, GNPTG, RAB4A, PTPN12, SPTLC3, NPEPPS, DCAF16, CAMK2N1, DDHD2, IFIH1, ZNF415, TBCB, GABRE,
FLVCR2, SEL1L3, DNASE2, MSANTD3, SIPA1L1, TYMS, PRR13, INPPL1, PPP2R5E, STX5, CNOT6L, HSP90AA1, TCEAL3, WAPL, ALYREF, KIF4A, ENKD1, CCDC6, DCBLD1, CYB5D1, AIFM2, HNRNPK, PCDHA5, FAAP24, RAB6B,
MID1, NSMAF, PBX3, TTC17, CNTRL, TUBB6, WASHC2C, USP6NL, PTMA, CRCT1, COQ10A, SLC44A1, PTPN13, CARD19, RABGEF1, GLYCTK, LRRN4CL, KLF12, RBM23, CHTOP, NSUN2, DESI1, OS9, PREB, ARHGAP8,
WSB2, SMS, SRSF4, CXCR2, SPIN1, SLC25A22, HERC2, KATNB1, MFF, SMYD4, FFAR1, TPST1, PAPSS2, AKR1B1, HERPUD1, SLC25A13, MAP7, EXOC2, CARMIL1, CRY1, MED9, GOLGA8B, GGNBP2, SURF1, IGFBP7,
PFAS, ZNF416, THAP10, GATA2, C22orf39, SH3RF2, NDUFC2, PRKCB, CAMKV, LCN12, HBE1, AHRR, NUDT10, FGFBP2, ATP6V0A2, SZRD1, RAB32, RUMY4, HIVEP1, SLC16A10, RRAGA, DRC11, CNPPD1, CRB3, SLC3A2,
DEFB131A, IL5RA, BAZ1A, SLC49A4, LTO1, SLC22A4, CCT4, SPECC1L, QDPR, GBA1, SP6, CERS6, ANKRD17, MAP4, TPRG1L, MTA3, ELP3, SNRPB, LPCAT1, WDR19, NKX3-1, MARCHF3, PALLD, CDYL, MGA,
SERPINE2, USP3, ALKBH3, LOC93622, LPP, TLCD1, GPRASP3, ARCN1, SLC25A28, SLC39A11, INTS6, PCCB, GATD3, RBFOX2, ZMYM4, CDK4, FBL, SLC35E3, BTG3, EREG, EDARADD, EIF4H, TAGLN2, PKD2, NR2F2,
FAM167A, SCLT1, RRP7A, HELQ, TBL2, DDA1, KXD1, NINJ1, ERLEC1, NECAP2, NOLC1, TINF2, CSNK1A1, WDR44, TFDP1, TOM1, CYP27B1, SWAP70, CCDC50, SLC35G2, FAM50A, PCDHGA9, C8orf33, ZNF133, AMOT,
SLC25A43, DDX31, RABGAP1, PIK3R3, MCL1, TRIM49, GRTP1, OR6C3, TTC19, CTNNAL1, ABTB1, GLRX5, KISS1, TMEM43, PPRC1, KCNG1, SSH2, SNX21, RSBN1, MPP2, URM1, CRAMP1, GPBP1L1, TGM2, SLC7A13

Study: GSE28904
Link: http://www.ncbi.nlm.nih.gov/geo/query/acc.cgi?acc=GSE28904
